Set: MCF7 ELLAGIC ACID 100NM 24H
Species: Homo sapiens
Database: Enrichr library Sciplex Drug Perturbation Signatures 2025
Set type: genes differentially expressed after treatment with a drug or compound
Resource: https://jaspar.elixir.no/

Up-regulated or higher (500):
AARS1, ABCA2, ABHD2, ABL2, ACAP2, ACIN1, ACLY, ACOT7, ADAMTS19, ADCY1, ADCY8, ADIPOR2, ADNP, ADRM1, AKAP10, AKAP8, ALDH18A1, ALDH7A1, ANXA5, AP2A2, APBB2, APPBP2, APRT, ARFGEF2, ARID4B,
ARMC9, ARMH3, ASAP1, ATOSA, ATP13A2, ATP2B4, ATP5F1E, ATP5MC2, ATP5MF, ATP6V0B, ATP6V0D1, ATP8B1, ATRAID, ATXN1, ATXN7L1, BCAS3, BCL2L1, BICD1, BMERB1, BMPR1B, BUB1, CA12, CAB39, CALR, CAND1,
CANT1, CAP1, CAPN1, CARHSP1, CBR4, CBX4, CBX5, CCDC12, CCDC32, CCDC47, CCNY, CCSER1, CD151, CD164, CD63, CD81, CD9, CDC14A, CDK4, CDK5RAP2, CDK5RAP3, CEBPZ, CELF1, CENPB, CHD1L,
CKAP5, CLASP2, CLIP1, CLTC, CMIP, CNKSR3, COL4A6, COPE, COX6C, CPA6, CPSF6, CREBBP, CRK, CRTC1, CSRP1, CTBP2, CTNNA3, CTSD, CTTNBP2NL, CUEDC1, CUTA, DAD1, DCAF5, DCBLD2, DDX23,
DENND4A, DENND4C, DFFA, DGKH, DHRS7, DHX37, DHX9, DIP2A, DLG1, DNAJC2, DNAJC22, DNASE2, DNM1, DNMT1, DNPEP, DPP3, DPP8, DTNBP1, EAPP, ECE1, ECPAS, EEF1A2, EEF2, EEIG1, EFR3B,
EIF2AK1, EIF2AK2, EIF2B2, EIF3B, EIF3M, EIF4G2, EIF4G3, ELP2, ENO1, ENSA, EP400, EPS15, ERBB4, ERGIC3, ERH, ESR1, ETF1, ETFA, EVI5, EXOC7, EXT1, EZH2, FAM168A, FAM174B, FAM234A,
FANCA, FARP1, FAU, FBRS, FLNB, FNBP1, FNBP4, FNDC10, FOXK2, FRMD5, FTO, GABPB2, GALNS, GANAB, GAPDH, GATA3, GATAD2B, GGA1, GID8, GLG1, GMDS, GNGT1, GOLGB1, GPR137, GPRC5A,
GRHL2, GRID1, GRN, GSE1, GSK3B, HDAC1, HDGFL3, HEATR6, HEXA, HM13, HMGCS1, HMOX2, HNRNPC, HSPB1, HYOU1, IDH3G, IFI27, IFITM3, IMMT, INTS4, IQANK1, IQGAP1, IVD, JUP, KARS1,
KAZN, KCNJ3, KDM2B, KHDC4, KIAA1958, KIF13A, KPNA1, KPNA3, KPNA6, KRT18, KRT19, KRT8, L2HGDH, LAMA5, LAMC1, LAPTM4A, LAPTM4B, LARGE1, LARP4B, LDHD, LETM1, LGALS3BP, LLGL2, LNPEP, LNX2,
LRCH3, LRP1B, LRP8, LSG1, LUC7L3, LYPLA1, MADD, MAGT1, MALRD1, MBD5, MBNL1, MBOAT7, MBTD1, MDK, MGME1, MIB1, MICALL2, MMAB, MPP2, MRPL37, MRPS25, MRTFB, MTIF2, MXD1, MYADM,
MYH14, MZT2A, N4BP2L2, NAA50, NBPF15, NCAM2, NCAPG2, NCBP1, NCOA2, NCOA3, NCOR1, NFAT5, NFE2L2, NHERF1, NHSL3, NINL, NIPSNAP1, NOL10, NOP53, NOTCH3, NPAS3, NPEPPS, NPTN, NR3C1, NRBP1,
NT5C2, NUCB1, NUP107, NUP160, OAS3, OSBPL9, OXA1L, P3H4, P4HB, PAFAH1B2, PARP14, PARP9, PCED1B, PCGF6, PCNX2, PCYOX1, PCYT1A, PDIA6, PDXK, PEDS1, PEX14, PGCKA1, PHACTR2, PHF20, PHKG2,
PHYKPL, PICALM, PIEZO1, PIP5K1A, PITPNB, PJA2, PKM, PKN1, PLCB1, PLEC, PLP2, PLSCR1, PLXDC2, PLXNA4, PMP22, POLR2A, POTEF, PPIA, PPIB, PPIL4, PPM1D, PPM1L, PPP1R12A, PPP1R12B, PPP1R13B,
PPP2R5A, PPP2R5E, PPP6R2, PPP6R3, PRDX2, PREPL, PREX1, PRICKLE2, PRR14L, PSMA3, PSMA5, PSMA6, PSMA7, PSMC3, PSMC4, PSMC6, PSMD7, PTGFRN, PTPRA, PTPRG, PTPRK, PTPRS, PTTG1IP, PUF60, PUS7,
PYGB, PYM1, R3HDM1, RAB30, RAB3D, RABEP1, RAD54L2, RAP1A, RAP2C, RBBP4, RBM3, RERE, RET, RGS6, RIGI, RNASE1, RNASE12, ROCK1, RPL11, RPL15, RPL18, RPL18A, RPL23A, RPL27, RPL29,
RPL32, RPL35A, RPL37, RPL38, RPL8, RPLP0, RPLP1, RPLP2, RPN1, RPN2, RPS13, RPS14, RPS15, RPS17, RPS19, RPS20, RPS21, RPS4X, RPS6KB1, RRP36, RSL24D1, SDF4, SEC16A, SEC23A, SEC61A1,
SERINC5, SERPINA3, SH3D19, SHISA5, SLC19A2, SLC20A2, SLC25A25, SLC25A43, SLC39A6, SLC44A2, SLTM, SMAD3, SMC6, SMG1, SMYD3, SNX24, SPIDR, SPIRE1, SPTSSB, SREBF2, SSBP3, ST3GAL1, ST3GAL2, STARD10, STAT1,
STIP1, STK17A, STRN3, SUGP1, SUGP2, SUMO2, SUPT16H, SUSD6, TACO1, TADA3, TANC2, TAOK1, TAOK3, TATDN1, TBC1D2B, TBK1, TCF7L1, TET2, THBS1, THSD4, TIAM2, TLK2, TM7SF2, TM7SF3, TMC4,
TMEM164, TMEM248, TMEM64, TNFRSF10B, TNPO1, TPD52, TPI1, TRA2A, TRAPPC1, TRAPPC12, TRIM28, TRIM33, TRIM37, TRIQK, TSEN54, TTC1, TTC39C, TUBB, TUBGCP2, UBA52, UBE2R2, UBE2V2, UBL4A, UBP1, UBTF,
UGDH, USP15, USP34, USP36, USP9X, VCP, VPS45, VPS72, VTI1A, WDR62, XKR6, YWHAE, ZC3H14, ZCCHC8, ZFAND3, ZFP36L1, ZFR, ZMYM5, ZNF107, ZNF644, ZNF786, ZNFX1, ZNRF2, ZRANB3, ZSWIM6

Down-regulated or lower (499):
EIF4G1, TBL1XR1, PARD6B, ITGB1, ANAPC11, STAG2, ADGRV1, TJP1, WSB1, TBC1D5, GTF2IRD1, MKLN1, SHANK2, ABI2, INSR, MED13, ACACA, STX16, KDM5B, EPRS1, RNGTT, EEA1, TUBD1, ZNF106, SLC35E1,
SCAI, RPS9, COG5, NRIP1, CHCHD3, AGO3, TMCC1, ANKRD26, STC2, CLINT1, RPL34, SIPA1L3, RNF43, ZMYND11, ANAPC16, BAZ2B, HSPD1, ZNF277, ARSD, ACBD6, YTHDC1, NRG3, CELSR2, PPP4R1, TBC1D9,
MAST4, PIK3R1, REEP5, CAPZB, CSNK1G1, SCUBE2, MAP3K5, FXYD3, PMEPA1, IBTK, PARD3, YARS1, XPO5, TPM4, SYCP2, STX17, LTB4R, DSPP, PPA2, RAB40C, SRBD1, CDC25C, PPP1R15B, AGAP1, ARHGAP11B,
ADAT1, BRCA1, ZNF638, PRLR, HECW2, ETV6, ATXN7, ESRP1, GFRA1, JAK1, SOS1, XRN1, KYNU, NAALADL2, SLC2A1, PCNP, SRRM2, C1QBP, KTN1, NPC2, XPR1, ZMYM2, SYTL2, SMG7, MEIS1,
ARHGAP24, ASH1L, MORC2, SENP6, SNRNP200, ARTN, MAP3K2, LUZP1, CEP350, XBP1, ACSL3, ZMIZ1, MYCBP2, NR2F2, WDFY3, RRP1B, DIPK2A, SLC25A29, NIPBL, REPS1, PKN2, CLDN7, OXR1, WAPL, NEMF,
ARSG, MARK3, LYPD6, RPL10A, FHIP1A, TOMM20, MREG, VMP1, ANXA6, PHLPP1, HNRNPU, TRIR, RBM47, RPS27A, VEZF1, BMP7, LRCH1, PRPF40A, ITGB6, LIN9, N4BP2, SGO2, CCNI, RGS3, FLOT1,
POMP, TOR1B, CLIC4, MB21D2, ARHGEF11, KAT6A, SETX, DNAJC1, NEBL, ARID4A, USP37, KIAA1328, EFTUD2, BPTF, AP1G1, RABGAP1, PPDPF, CCND1, CLTA, FGF12, PRRC2C, RERG, GMEB1, KCTD3, RSF1,
SLC7A2, GPATCH2, ERMP1, SHMT1, TFF1, CIP2A, FAM120A, IGF1R, KCTD20, DSG2, WDFY1, TENM3, CBFA2T2, ZFP36L2, KMT2C, R3HDM2, TOP3A, RALGPS2, PRKCA, ERC1, AKAP9, UPF2, ZNF652, TAF1, SEPHS2,
ANKS1A, ELK4, AP2B1, WWTR1, IGFBP5, HIP1, PRR11, EML5, GNAQ, VTA1, HNRNPK, NRP1, AHNAK, CCT3, SERGEF, PIP4K2A, FBXL18, LIMS1, AVL9, GPC6, DDX5, TRPS1, DNM2, VWA8, SIDT1,
SCFD1, LRIG1, MIA3, ELOF1, GREB1, PFN1, MAP4K5, BAZ1A, KMT2A, HIF1A, SHTN1, TANC1, HSP90AB1, WWP1, MAPKAP1, SIPA1L1, KLHL22, VAV2, ITPRID2, CLASP1, ZFHX3, HLCS, LCORL, MACROD2, FNDC3B,
SET, NCKAP5, ATP6AP1, PBX3, SLC25A24, PAN3, CLSTN1, NUBPL, ERBIN, CHD7, WIPF2, GDNF, RYBP, SEMA3C, SSR2, OGA, TAF1B, PPP3CA, TFDP2, HS3ST3A1, PRKAG2, SMARCB1, FBXO34, MSH6, UBE2D2,
VEZT, RNF213, PRP4K, SH3RF1, NIPAL2, SUCLG2, RPL26, CENPF, GPHN, FARSB, TSC1, DICER1, PAWR, FOXP1, UIMC1, IGFBP4, OST4, PI4KA, LSM14A, PPCDC, AP2S1, ZNF217, CDK6, MTCL2, PHIP,
CENPE, DTNA, ECHDC2, MTA3, SERPINA2, MAP3K1, RALGAPA2, RAD51B, NUCKS1, INPP4B, ITGAV, MAP4K4, PLK2, LRRC58, GDI2, BRAF, UBR2, BARD1, NRCAM, FUT8, EPB41, TOX4, GALNT3, H2AC6, TXLNG,
MACC1, SERBP1, RBM33, YIPF2, UBC, GPATCH8, NAA15, CTNNA1, RALGAPA1, OSBPL8, SLC27A4, ST8SIA6, BAZ2A, GALNT6, KDM6A, ARL15, TMEM178B, TRPM7, SCN8A, YWHAG, GIGYF2, POLA1, AFG2A, BRIP1, AK1,
GON4L, LY6E, TPX2, SRGAP2, EVL, SYNE2, SPG7, SETD5, CDC50A, MAML3, TOP6BL, TKT, RBL2, FOXK1, IQCB1, NUCB2, NUP98, TPBG, PKP4, RIMS2, SIVA1, STAU2, EMP2, MYO10, REV3L,
INTS2, SLC39A10, CCSER2, HDLBP, CAPN8, WDR33, CDK19, MYOF, CHD6, CSDE1, TRIM66, MSH3, TMX1, MICU2, RCOR1, LURAP1L, MYH9, S100A10, IARS1, TBC1D22A, FOXO1, GNAS, DDX1, UNK, IFI6,
HIBCH, SLC1A5, TBL1X, TSC22D2, GORASP2, UBAC1, RPL14, CDC42BPB, SLF2, USP25, FAF1, CFAP161, SLX4IP, VGLL4, DAG1, THOC2, B4GALT1, SBF2, SENP7, NFATC2, USP32, HELLS, TASOR2, SP3, COBLL1,
SON, LPP, DSCAM, EMCN, NEDD8, PPP1R10, PAPOLA, DTNB, TOR1AIP2, WASHC5, ACER3, MED13L, PIK3CB, HS6ST3, BRI3BP, QKI, WDPCP, TPM1, UTP14A, RAD21, VAPB, KIF3B, DCAF10, MGLL, ENAH,
TLN2, STAU1, MARCHF7, MLLT10, ERCC6L2, ANP32B, REV1, VPS35, BRCA2, PCLO, FANCM, KDELR1, ENTREP1, KDM3B, PERP, RPS24, MED27, RPS8, EXOSC6, DNMT3A, B3GALNT2, ANKS1B, RHOBTB3, TPR, ANK3,
PARD3B, ODR4, MKI67, MYO6, SYAP1, PEBP1, MAPK8, GTF3C1, STX8, ROCK2, ARHGDIA, JARID2, SNX6, SACK1H, RPS6KA5, PRAG1, ARHGEF12, CLOCK, METTL2B, NDUFAF6, FBXL17, CCDC170, NSUN2, ZNRF1
